Organism: Homo sapiens
Source: Enrichr library L1000 Kinase and GPCR Perturbations
Set type: genes differentially expressed after knockdown, knockout, mutation or overexpression of the named gene
Resource: https://clue.io/

Up-regulated or higher (300):
ABCD2, ACBD4, ADAMTS7, ADAR, ADARB2, ADRA2B, ALDH1L1, AMN, ANKRD34C, ANKRD49, AOC2, AP5S1, API5, APOC4, ARHGEF15, ARR3, ART4, ASIC2, ATN1, ATOSB, ATP4B, ATP5PB, B3GALT5, BAIAP2L2, BCL2,
BEST1, BMP3, BMP8B, BMX, BRD7P3, C11orf21, C9ORF38, CACNA1B, CACNA1E, CACNB2, CADM3, CAPN10, CASP4, CATSPERB, CCT6B, CD22, CD40LG, CDC37, CDH6, CEP41, CEP83, CHRM4, CHRNE, CNOT2, COL19A1,
COQ7, COQ8A, CRHR2, CRYBA1, CSF3, CSH1, CSH2, CSHL1, CTAGE9, CTNNA3, CXCR1, CXXC4, CYRIB, DIO2, DLX4, DNAH3, DNASE1, DUSP21, DUX4L8, ECEL1, EFCC1, EFNA2, EFR3B, ELAC1, ELP4,
EMX1, ERC1, ERN1, ETV2, EXOC2, FAM215A, FAM32A, FASN, FASTKD3, FER, FHL3, FOXJ1, FTSJ3, GALE, GDF11, GDF15, GFER, GH1, GHRHR, GIPC1, GLRX, GNAT2, GPR162, GPR45, GRIK1,
GTF2F1, GUCY1A2, HAP1, HBEGF, HIF3A, HLCS, HOXA3, HOXB1, HOXB8, HPS6, HS2ST1, HSP90AB1, HSPBP1, ID3, IFI44, IFNA6, IFNA7, IGF2-AS, IKZF4, IL12RB1, IL18R1, IL18RAP, INTS12, INVS, IQCK,
JADE2, KCNA2, KCNA6, KCNC1, KCND1, KCNJ6, KDM4A, KIAA1654, KIF26B, KIR2DL1, KIR2DL2, KIR2DL5A, KIR2DS5, KLF15, KLHL35, KRT85, LAIR2, LCMT2, LCT, LENEP, LINC00474, LOC100131532, LOC100506571, LONRF3, LOXL3,
LPCAT3, LRRC1, LRRC47, MADCAM1, MAP2K2, MAP3K7, MAPK10, MAPK4, MAPK8, MAT1A, MED12, MEFV, MGAT1, MGAT4C, MMP17, MRPS34, MST1L, MTM1, MTMR10, MTSS2, MYO9B, MYT1, NADK, NAIP, NCF2,
NCF4, NCR1, NDST1, NEK11, NLE1, NOL10, NPEPL1, NR5A1, NTN3, OFD1, OPRD1, OR2B6, OR3A3, OXCT2, PAMR1, PARD6B, PAX1, PAX7, PCDHA10, PCNP, PDE4B, PDE7B, PDK2, PGS1, PHAF1,
PHEX, PHOX2A, PLAC4, POLH, POTEKP, PPIL6, PPP1R10, PPP4R4, PRKACG, PRPF18, PSMA5, PSMD5, PSME3IP1, RBBP9, RBM39, RBMXL2, RCVRN, RECQL5, RELN, REPS2, RFX1, RGS6, RPAP2, RPP38, SAP30L,
SCN8A, SEC31A, SGCD, SH3GLB1, SHC1, SHH, SIGLEC8, SIRPB1, SLC12A5, SLC12A6, SLC22A4, SLC26A1, SLC35E1, SLC4A5, SLC6A20, SLC6A7, SLC9A3, SMAD5-AS1, SMIM2, SNRNP70, SNTG2, SNX11, SNX29, SOX15, STARD3,
SYDE1, SYP, SYT12, TAAR2, TACR1, TAF1, TAPT1, TARS2, TBC1D29P, TBC1D30, TBX10, TBX6, TBXA2R, TBXT, TEP1, TEX13A, TEX41, TKFC, TLE6, TLN1, TMEM156, TMEM165, TMEM70, TMEM8B, TNFSF11,
TNMD, TPT1P8, TREH, TRIM52, TSHB, TSPO2, TTC28, TTC38, UNC45A, UNC5C, VANGL1, VWA7, WDR25, ZCCHC10, ZFHX2, ZFR, ZNF177, ZNF227, ZNF324B, ZNF335, ZNF432, ZNF484, ZNF518A, ZNF7, ZNF862

Down-regulated or lower (300):
A4GALT, AARS1, ABHD11, ACADVL, ACAP2, ACP5, ACVR2B, ALOX12B, AMIGO2, AMOT, ANKS1B, ANTXR1, APH1B, APPBP2, ARHGAP33, ARL2, ARNT, ASIP, ATF6B, ATP1B1, ATP6AP2, ATP8A1, BAGE, BBS7, BCKDHA,
BHLHE40, BORCS8, BPNT2, BRD3, BRF2, BTN1A1, BUD31, C11ORF48, C1orf174, C2CD2L, CAMSAP1, CBLL1, CBX5, CCDC28B, CCDC85B, CCDC86, CCL21, CCT2, CCT5, CD177, CD2BP2, CDC23, CDC37L1, CDK2, CDON,
CELA3A, CENPI, CEP164, CEPT1, CGREF1, CHAF1B, CHFR, CHMP1B, CIITA, CLK3, COPS7B, CRCP, CRNN, CRY2, CRYBB2P1, CSK, CTNS, CTRB2, CTRC, CTSB, CTSD, CUL9, CXCR6, DCAF1, DDHD2,
DEPDC5, DEXI, DGKB, DIDO1, DIS3, DLG4, DYRK1A, E2F1, EDA2R, EEA1, EFS, EIF1, EIF4A2, EIF4EBP2, ELOC, EMC3, EMSY, ENDOU, ERCC6L, EVPL, EXOSC2, F12, FAM53B, FBXO21, FIP1L1,
FOXO3, FZR1, GABARAPL2, GALK2, GAPDH, GGA2, GLB1L, GLCE, GMPS, GOLGA7, GP9, GPR135, GTF2IRD1, GZMM, H1-0, HACD3, HAUS5, HCFC1, HEMK1, HGC6.3, HMGXB3, HMOX1, HNF1A, HNRNPUL2, HTR6,
IGHG1, IGKV1D-8, IPO8, IST1, ITGAE, KCNA3, KDM6A, KIF2A, KIF5C, KIFBP, KLK2, KMT2D, KRT24, KRT8, LAMP1, LARP4, LCMT1, LDHAL6B, LEPROTL1, LGALS14, LHX6, LILRA1, LINC01711, LOC100129648, LSM5,
LUC7L, MAP6D1, MCM2, MCM3, ME3, MEA1, MED14, MEST, MGAT4B, MLEC, MOS, MPPED2, MSRB1, MTHFR, MYO1C, NAA80, NAPG, NCAPD2, NEK2, NF2, NFE2L2, NFYB, NGLY1, NIPA2, NIPSNAP1,
NMD3, NOL9, NR2C2, NSMCE4A, NUP188, NUP205, NUP50, ODZ3, OXT, PAAF1, PAFAH2, PAIP1, PAK4, PALB2, PARPBP, PBLD, PFN1, PHF3, PHTF2, PIDD1, PLA2G2D, PLEKHB2, PLK4, PLSCR4, PMS2P3,
POLR3K, POU3F4, POU6F1, PPFIBP1, PRDX3, PRKAA2, PRSS1, PSD, PSMC2, PTGDR, PTGER3, PTPRJ, RAB3A, RAD51B, RAN, RAP2B, RASSF4, RBFOX2, RBM5, RCN2, RIF1, RLF, RMND5B, RNF2, RNF40,
RNF7, RPN1, RPS13, RPS14, RPS15, RPS2, RPS20, RTF1, SAMD4A, SAP130, SCAMP2, SETD2, SIM1, SLC11A2, SLC16A8, SLC22A6, SLC7A8, SMAD9, SMAGP, SMIM14, SMUG1, SOS2, SOX13, SPG21, SPG7,
SPINT1, SPRR2C, SPTBN2, SSH1, STX17, SYT2, TACC1, TAOK2, TAS2R14, TEX264, TFPI2, TGFBR2, TMEM208, TMEM242, TMEM248, TMEM80, TMPRSS2, TMPRSS5, TNPO3, TOMM70, TOP3A, TOP3B, TOPBP1, TPI1, TRAIP,
TRIM24, TRIP12, TSC22D2, TUBA3C, TUBA4A, TUBB6, TYMS, TYW1, UBE2O, UBE3B, UCHL5, ULBP2, UMOD, VEGFB, VGLL4, VSIG10, VSTM4, WASF2, WDR59, ZCCHC8, ZFP36L1, ZGPAT, ZNF142, ZNF239, ZWINT

Gene set: RARB knockdown 96h A549
